# JAG1 OE human GSE16906 sample 2860

Organism: Homo sapiens
Source: Enrichr library Gene Perturbations from GEO
Set type: genes differentially expressed after knockdown, knockout, mutation or overexpression of the named gene
Resource: http://www.ncbi.nlm.nih.gov/geo/

Up-regulated or higher (326):
C12orf75, YME1L1, ATP5PB, TMEM263, RASSF3, UBA2, SCOC, H2AZ1, UBE2E3, CREB3L1, GNG11, TRIB3, RAB10, S100A4, NQO1, THY1, SNAI2, ANXA2P2, MYOF, SNX6, SLC2A1, STAT1, DYNC1I2, ISCU, HSPA2,
SASH1, KIFBP, SMIM15, EPAS1, WNT5A, CALM1, SLC7A11, FHL1, RBM3, TMED7, PLS3, NXN, SCP2, KARS1, NID2, DPM1, NOTCH3, PSMG1, NUDT19, RPS25, RAD23B, TES, MSMO1, CHSY1, DYNC1LI1,
MRFAP1, NCKAP1, GNG10, SNX3, ACTC1, EBF1, HSPA13, CTHRC1, TGFB2, KCNE4, PDCD10, UBE2Q2, OLFML2B, STC2, LGMN, SDC2, SUB1, TMEM47, RAB6A, VAMP7, LAMA4, NDUFB5, PAG1, NSA2, ARPC2,
TXNRD1, CAP1, MRPL33, TXN, ITGAV, ETS1, EIF3E, MORF4, SHLD2, RAB1A, CRISPLD2, EPS8, RCN1, GPX8, IER3, WARS1, CEBPB, COL8A1, SEC24B, TNS3, TCEAL1, LAMB1, MCAM, SH3RF1, GBE1,
KCND2, LAMC1, CYCS, GOLT1B, SNHG6, PRAG1, FZD6, PSMA1, COPB1, PDGFRB, ADAMTS5, IARS1, GABARAPL2, UNC5B, COPS5, GHITM, DKK3, TMEM45A, HEY1, PRSS23, IFNGR1, PHGDH, SOD1, PRXL2A, ITM2B,
SELENOF, SHOC2, LYPLA1, H2BC12, NREP, RPL5, XPOT, RAB23, COMMD8, FAT1, CDKN2B, CAV2, MAPK6, ANKRA2, SLC3A2, MIR22HG, SARAF, PTS, ATP5IF1, OSTC, STX17-AS1, IER5, JAG1, UQCRB, DDIT4,
AKAP12, REEP3, APBB1IP, MICU2, PSPH, EIF4EBP1, TGFBI, NUPR1, DAD1, SLBP, SEC23A, RSL24D1, RBM24, PCK2, NIPSNAP3A, PCDH18, TBCA, SGK1, CAP2, ETFA, F2R, SPHK1, COL5A1, PLPPR4, RAP1B,
TVP23B, PDLIM1, HEYL, YIPF5, CCNG1, TMEM14C, CTSC, DNTTIP2, MAGED2, MRPL3, KLF10, GARS1, COX6C, ITGA1, GLRX2, ME1, COL5A2, ASCC3, F2RL1, NARS1, VBP1, C11orf96, CD55, FBXO30, DSTN,
TNFSF4, DSP, ACTG2, LOC728825, TCEAL9, COL4A1, LOC100506748, TARS1, PSAT1, HSPA1A, ATF4, ITGA5, KRT18, SPON2, COX7A2, VPS4B, MIR4435-2HG, EIF2S2, ACTR10, AFAP1, NDUFB9, TRIM22, PRDX4, SLC1A4, COL5A3,
GOLPH3, GREM1, MTHFD2, CAST, HES4, APEX1, EPDR1, PRDX6, ARSJ, ACVR1, COX7A2L, OSBPL9, RABGAP1, SERINC1, DBI, ENOPH1, ID3, PPP1R15B, FERMT2, IGFBP3, CXXC5, ADAMTS2, PLAT, RNF11, NIBAN1,
SEPTIN11, PMAIP1, DEGS1, LASP1, SDCBP, EFR3A, CSRP2, WNT2, NCOA7, PLPP1, HIF1A, ASNS, LURAP1L, CFL2, CNIH1, ARFGAP3, SRP9, NID1, CNN3, HIGD1A, SBDS, DPYSL2, SACS, LUM, NPTN,
NTN4, EIF1B, PPA1, MT-CO3, PSMC6, COMMD6, TMEM167A, RFTN1, MYO1B, SPATS2L, COL3A1, ELOC, SEC61B, ILK, PHLDA2, HERPUD1, CHST15, SERINC5, TALDO1, POMP, ZNF469, ANOS1, NDUFA12, VCAN, DYNLT1,
RPS8, NEK7, SMG1P5, LOC654342, INTS13, YWHAG, RCN2, TUFT1, POPDC3, WDR41, ENC1, FAM177A1, EID1, CMPK1, EEF1B2, SNX7, AMOTL2, SEC61G, EIF2A, GTF3C6, EFHD1, SPARC, GADD45A, OAT, INHBA,
SAT1

Down-regulated or lower (274):
ACADVL, ACTB, ACTBP9, ACTG1, ACTN4, ADRM1, AGPAT1, APPL2, ARPC1A, ARPC1B, ATP6AP1, AXL, B2M, BEX1, BRI3, C1orf198, CALB2, CALR, CAPNS1, CARD16, CAVIN1, CBX1, CCDC92, CCN1, CCND1,
CCNI, CD151, CD248, CD44, CD63, CD81, CD99, CDC42EP3, CEMIP, CERS2, CFL1, CHCHD2, CITED2, COL4A2, COPRS, COTL1, CRELD2, CST3, CTNNAL1, CTSK, DAP, DBN1, DCTD, DDOST, DIRC3,
DKK1, DNAJB11, DRAM1, DRAP1, ECI2, EEF1A1, EEF1A1P9, EEF2, EFEMP2, EGR1, EIF4H, EMP3, ETHE1, FAU, FBLN5, FBN1, FGF7, FHL2, FIBIN, FKBP1A, FLNA, FLNB, FLNC, FLOT1, FN1,
FSCN1, FUCA2, GABARAP, GABARAPL3, GANAB, GAPDH, GAS6, GJA1, GLIPR1, GLRX, GPRC5A, GPX1, GPX4, GTF2IP1, GYPC, H3P6, HEG1, HEXB, HGS, HLA-A, HLA-B, HLA-C, HLA-F, HLA-G, HLA-J,
HMGA1, HSP90B1, HYOU1, IFITM1, IFITM2, IFNGR2, IGFBP4, IGFBP5, ISLR, ITGA2, JPT1, JUP, KANK2, KRT19, KRT34, KRTAP1-5, LBH, LGALS3BP, LMNA, LOC100505584, LOC100507165, LOX, LOXL2, LSM7, LTBP2,
LY6E, MAP7D1, MARCKSL1, MEST, MET, MGARP, MGAT5, MGLL, MGP, MIF, MIR100HG, MIR1244-3, MIR503, MLF2, MMP1, MMP10, MMP3, MSN, MT-CO1, MT-CO2, MT-ND2, MT-ND4, MT1E, MT1F, MT1G,
MT1H, MT1HL1, MT1X, MT2A, MVP, MXRA5, MXRA8, MYDGF, MYH9, MYL9, NAT14, NBL1, NBPF11, NDUFA13, NEDD8, NEFM, NET1, NIBAN2, NOL12, NPC2, NT5E, OAZ1, OLFML3, OXTR, P4HB,
PAMR1, PCBP1, PCDHGA11, PDGFC, PDIA6, PEBP1, PFN1, PHB2, PKM, PLAUR, PLIN3, PLOD1, PLXNB2, POLR2L, PPIB, PRNP, PSG5, PSMB3, PSMB6, PSMD2, PSMD3, PTMA, PTMAP5, PTTG1, RAB34,
RAB8A, RAI14, RAP1A, RCC2, RGCC, RGMB, RND3, RPL13A, RPL13AP6, RPL28, RPL36, RPL8, RPL9, RPLP0, RPS18, RPS2, RPS20, RPS5, S100A13, S100A16, SDC4, SEM1, SERPINE1, SERPINE2, SERPINH1,
SH3BGRL3, SH3BP4, SHC1, SLC20A1, SLC25A5, SLC35B2, SNRPB, SOX4, SRSF9, SSR2, ST3GAL5, SULF1, SYTL5, TAGLN, TGM2, TIMP2, TLE5, TMA7, TMBIM1, TMEM158, TMEM200A, TMEM98, TMSB10, TMSB4X, TNC,
TNFRSF12A, TPT1, TRAM2, TRIM28, TSPAN4, TSPO, TTYH3, TUBA1A, TUBA1B, TUBA1C, TUBB, TUBB3, TUBB4B, UBA1, VAT1, VCP, VEGFC, VKORC1, VOPP1, WFS1, WLS, YBX1, ZNF580, ZYX

Study: GSE16906
